Gene list: BRD-K69840642_HDAC6 inhibitor ISOX_PL21_6.0_h_10.0_um
Species: Homo sapiens
Database: Harmonizome dataset LINCS L1000 CMAP Signatures of Differentially Expressed Genes for Small Molecules
Set type: small molecule perturbation
Association: gene-small molecule associations by differential expression of gene following small molecule perturbation
Measurement: gene expression by L1000 assay

Increased expression (116):
HPGD, TOB1, HSPA1A, PDZK1IP1, IL17RB, H2BC5, CD24, ATP6V1D, NEU1, PNMA2, CISD1, PRSS3, ABHD3, AMDHD2, EPHX1, MT1E, CPVL, ALDOC, TUBB2A, SCGB2A2, TKTL1, NPTX2, WWTR1, POLR2L, 1060P11.3,
DSTN, CLEC2B, SELENOP, CYP26B1, PAPSS2, OAT, CHI3L1, MLF1, CYFIP2, EEF1A2, DSP, IDI1, AHCYL2, ITGA3, HES1, CPNE3, MCOLN1, GM2A, SLC1A1, BPHL, TGFA, CHI3L2, CCNF, NQO2, PCSK1N,
ARHGAP29, MAP1LC3B, ALOX15B, SPINK2, RABAC1, ANO10, FABP7, NQO1, FKBP1B, PGGHG, SLC46A3, CD59, TMEM14A, ARHGEF12, PI3, UNC13B, SRPX, CHST15, CGRRF1, PTPN1, WIPI1, IGFBP5, HOPX, IFIT1, AHNAK2,
SNAP29, TIPARP, MAPT, TUBB2B, CDKN1A, CLDN10, MSMO1, ADCY9, BNIP3L, RGS2, AQP3, PEG10, TMEM41B, DNAJB1, RAD9A, H1-2, JPT1, TUBA4A, MPZL1, PLA2G15, CYB5R1, MAP7, PRAF2, NR4A2, FUCA1,
KCNJ16, IL1R2, TSPAN13, HMG20B, SLC9A6, ETV5, GPX3, ASMTL, MVP, TSC22D3, SLC6A8, MT1X, POLB, PRDX2, RAB11FIP1, TYRP1

Decreased expression (126):
NETO2, IGFBP7, AZU1, TSEN2, ELF1, SNRPE, PLAC8, ITGA4, PRTN3, ECPAS, MMP9, NSMAF, TGFBI, SLC5A6, NKG7, LYZ, SOX17, DCTD, TLE1, PSMB10, UFC1, SERPINB2, NBN, FUT4, ENC1,
IGFBP2, TARP, MPO, RGS4, MYB, C6orf62, LY6E, KCNN4, CEBPD, GPX2, RNASE2, KANK1, CDKN1B, CLPX, LPL, ANP32A, RNH1, BDH1, VDAC1, ANP32B, TNFAIP8, BEX1, TRIM22, SPARC, LAT2,
HOMER3, KEAP1, ELANE, RBMX, CCL2, SUV39H1, GSAP, RNASE3, ARHGEF2, SYK, MYC, BCL2, TEX10, GLUL, NFKBIA, PTPN6, PIEZO1, TYMS, GPI, PLK1, CCNA2, SLCO1B3, MICALL1, SYPL1, ALDH1A1,
SINHCAF, NUP62, PIGB, DNM1L, CLEC11A, VGLL4, GBE1, PSAT1, CES1, GLIPR1, ACSL5, FASN, XBP1, TMT1A, IRAK1, APOBEC3B, ST6GAL1, STAT6, HMGB2, PRMT1, CX3CR1, LAMP5, CTPS1, CD93, NMI,
LMO2, YWHAE, MS4A3, VEGFA, THBS1, FXYD5, NREP, ANXA1, PSCA, C1QBP, TF, NID1, HDGF, PLEK, ADI1, EMP3, IARS1, AMMECR1, ZYX, ARHGDIB, APOA2, OBSL1, EIF4A1, P4HTM, CSK,
REPIN1
